adiphenine-7279
Homo sapiens, Harmonizome dataset CMAP Signatures of Differentially Expressed Genes for Small Molecules

Set type: small molecule perturbation
Association: gene-small molecule associations by differential expression of gene following small molecule perturbation
Measurement: gene expression by microarray

Increased expression (98):
NF2, KLHL20, CALML3, SLC39A8, H2AC18, FZD7, TTC38, LYPD1, PLEKHM2, LOC100127972, UBE3B, VAC14, BRWD1, FGF1, CTNND2, RAB3A, LDB1, SMG7, TOR1AIP1, ARL4D, ZNF787, BTN3A1, KCTD20, INTS6, RAC3,
PCOLCE, SYT17, CLDN17, GIT2, PGPEP1, STK16, DIPK1A, NCOA2, BCL11A, HCFC1, BET1L, SIK2, ERAP1, SS18, MTUS1, DOLPP1, ADPRM, EIF5B, PIK3R1, HNRNPU, IRF6, PPT2, DNAJC8, ARRB2, RAB28,
PHACTR2, ZNF200, RRN3, CEP290, TRAK2, PATZ1, SKI, PMS2P3, MAPK1, RNF19B, C6orf120, CFLAR, LOC81691, PHTF2, CTSO, EDIL3, BMP2K, IRF1, CABIN1, RABEP1, N4BP2L2, ZNF174, TRIM23, KIF2A, COX4I1,
PTPN13, WDTC1, TAB2, PTPN18, NCOA3, GPR107, MTAP, MARK2, SLC30A1, BRD4, HES2, SREBF2, SERTAD3, PRMT2, TMEM231, ANAPC5, LRRC41, TMEM63A, RFK, ADCY6, FUT6, PBXIP1, BAZ2A

Decreased expression (98):
CNGB3, EPHA4, NDE1, GABPA, H3C8, SPSB1, FAM131B, PDE8B, NAG18, PGGT1B, CBL, TRNAU1AP, SLC8B1, RPGR, PITPNM1, ROBO3, CENPO, AUH, LRP3, NXPH4, MNX1, NINL, CCNA1, ME3, HOXA4,
ANKEF1, TSKU, AKR1B10, NINJ1, RGCC, RIN1, TUT7, SLC25A40, SETD1B, APH1B, ARHGAP45, DLL3, SESN1, THRAP3, CPA4, RNF2, F8, ZNF767P, LIMD2, EDC3, ACADSB, GNA14, SPRYD7, PLA2G15, ZNF204P,
MAGEA6, LPAR4, AXIN1, CENPC, DDN, LHX6, IFT56, NECTIN2, DRC8, KCNMB3, TMEM209, SREK1IP1, RAB20, SNTA1, NBEAL2, PIP5K1C, CEMIP, TESPA1, H4C4, MOB3B, SLC67A1, MFSD11, MUC3B, APLP1, SYTL2,
CENPT, KLC2, SOD3, LMBR1L, HTT, TRAF6, ASB13, FPGS, ALS2CL, XPA, ATP8B2, FARP2, ABHD18, FOXC1, ZSCAN16, MTRF1, RASA2, ARHGEF5, CASZ1, SAMHD1, EFNA1, SLC38A12, UNC119
